Organism: Homo sapiens
Source: Enrichr library Drug Perturbations from GEO
Set type: genes differentially expressed after treatment with a drug or compound
Resource: http://www.ncbi.nlm.nih.gov/geo/

Up-regulated or higher (265):
CALM2, ACTG1, DHCR24, PSMB6, CKS1B, LOC644936, GOT1, CIB1, CNIH4, PSMD2, IRF2BPL, THOC5, ALDOA, SACK1D, CKAP4, WBP2, ACTB, TXN, PTTG1, ATP1B1, SNX8, RAB5IF, DERA, KIF20A, SOD2,
NEURL1B, SRSF9, COX4I1, AURKAIP1, ERH, SLC5A6, OAZ1, NAP1L4, TENT5B, TRMT5, CCND1, MT1A, CDKN1A, IRX2, DBI, PPL, H4C3, AARS1, TOP2A, RPS21, NAGK, CCNB2, YWHAQ, S100A10, KRT80,
TALDO1, AURKA, TIMM10, PNPO, MIF, CARHSP1, TK1, SCD, SLC25A18, DUSP1, CDC20, BNIP3, UQCRC1, CA12, ARRB1, ELOVL5, ATP5F1B, PRR13, SLC22A23, SELENOM, GLG1, SUN2, CD81, ARMC12, BCL7C,
PRICKLE4, DDX39A, PACSIN1, H3-3A, CYC1, VCF1, MRFAP1, CDC25B, GINS2, ATP6V0E1, STIP1, CMC2, ABHD12, ATAD2, HILPDA, TBCA, COX5A, NEO1, HSPB1, RPS26P11, FJX1, TIPARP, TMA7, S100P, PMVK,
PEA15, ATP6V0D1, TTLL12, UBQLN4, SCUBE2, ACSL1, TMSB10, HSD11B2, UBC, LGALS1, YBX1, CHCHD10, SERPINA3, FASN, TUBA1C, BCAS4, EIF1, PLIN3, SHC1, S100A8, EFHD1, PTBP1, ADAM15, TRNP1, H2AZ1,
ZFAND5, ST3GAL4, LOC93622, CEBPD, PRDX1, PLLP, ILF2, DCXR, CS, ATP1A1, GNMT, NUDC, NFKBIA, TECR, PRDX6, HSPA1B, MUC1, TUBB4B, IRAK1, NBL1, COX7A2, DPYSL2, MCCC1, WWC3, LCMT1,
TMEM258, EIF4A1, CHCHD2, AZGP1, HSP90AA1, PRR15L, CDC42EP4, MDH2, TUBA1B, AHNAK, CHPT1, NDRG1, RHEB, NUSAP1, TRAPPC4, PSMB7, PSMA5, MT2A, CLIC1, CMBL, CDKN3, SEC61G, OLFML3, HMGN2, TACC3,
STRAP, ARL6IP1, C9orf152, PRC1, KRT8, H3P6, CLPTM1L, IDH2, MAFB, RPL8, RNA28S5, MARCKSL1, CTNNA1, ADRM1, CLDN8, KRT19, BHLHE40, DHCR7, GLRX, LDHA, WWC1, PSMC3, ANXA2P1, PDHA1, TUBB,
CEBPB, DDIT4, DECR1, ANXA2, FKBP5, S100A11, ELOB, NME1, GGCT, NUPR1, RBBP7, NDUFS8, CKS2, PSMA6, CLIC6, PSMB2, NDUFS5, SNRPG, S100A9, P4HB, IMPA2, MAD2L2, AIMP2, P4HA2, SDHB,
FADS1, PTTG3P, NDUFA8, FAH, RPN1, FBXO32, PDLIM1, CREG1, SRM, PSMB1, SLPI, RPS2, CDCA5, POTEF, ELOC, NOSIP, UBE2C, CTSH, FAU, COX5B, TMED10P1, GALK1, GPSM2, POLR2F, XBP1,
PGM1, BCL6, TUBA1A, STMN3, GBA1, SOD1, PSMB3, SLC29A2, PSMD4, BOLA2, STOM, PPA1, CYP27A1, SQSTM1, KPNB1

Down-regulated or lower (335):
NDUFB5, ATP6AP2, CHLSN, RPS19, RPS15, GSDMD, SLC7A5P2, BLVRA, RPL27A, RPL38, IFNGR2, RUSC1, HMG20B, RRAS, SRSF5, LRP10, TPT1, CERS2, RPL32, PDHB, COMT, ZNF486, RPL7L1, NMRAL1, GATA3,
ARHGDIB, VEGFB, EEF1A1, ATIC, RBM22, RPL11, ANXA2P2, CREB3L4, AMY1C, GJC1, RPS3A, RAC1, QARS, RPL3, ABHD17C, MYL6B, CKMT1B, TENM3, RPL30, KCTD3, SEPTIN9, TMEM205, EIF4B, RPS11, CAVIN1,
TMED3, MLPH, GGT6, HMGCS2, IMP3, RPS16, RRP7BP, RNF7, CANT1, GSTO2, HMGCS1, RXRA, SRSF6, RPL13AP20, LTA4H, RPL13A, RPL36AL, PUF60, RPL13AP5, RPL6, EEF1A2, UBA1, PFN1, RPL13AP3, PAQR4,
IGFBP5, CCNO, GABPB2, HSBP1, RPS15A, MSH3, SC5D, TFRC, CCDC6, SLC44A2, SLC33A2, ANAPC13, ATP6V1F, STRA13, GNG11, SLC50A1, CRIP1, NPC2, TMEM79, RPS8, TMEM256, RPS29, RPL36, RAB11A, SMIM14,
TRAM1, ZDHHC7, TSPAN9, ELAPOR1, ENO1, HIBADH, MX1, TMBIM6, NOP53, TMEM179B, CAMLG, SARAF, RPS14, BST2, PDXDC1, BAMBI, IMPDH2, FLOT1, CD24, LAMA5, HDAC1, MCM3AP, MYL12A, RPS28, LY6E,
NUCB1, RHOC, TMEM134, ALDOC, LILRB3, HES4, GPX4, COXFA4, RPL17, RPLP2, RPL18, TCEAL3, ZNF876P, RPL10A, XPNPEP3, RPS10, STARD10, RPL39, POLR2H, RPS3, NCOA4, HID1, RPS24, PFDN5, ATP6AP1,
IGSF3, MGP, RPS5, SLC35A1, SLC7A5, LAMP1, NDUFB10, RPL19, REEP6, RPL5, TNS3, MTCH1, RPS4X, FRAT2, TMSB4X, ADM, APOE, TMEM141, EIF3E, HIGD2A, EEF1G, PPT1, SPINT2, RPL7A, RPS27A,
TMEM132A, SHISA5, RPL15, IGFBP4, ERAP2, RPL37A, LMO4, LAIR1, RPS12, REEP5, FN3KRP, ADGRG1, TCAF1, RPL23, ETFA, FOXA1, RAB25, SLC16A12, LRRC74BNL, XYLT2, CDR2L, TM7SF2, TUG1, RPS9, S100A6,
RING1, CRABP2, ROMO1, RPL27, ACLY, SLC39A1, BNIPL, CCR6, RPL4, SRARP, MXD4, RACK1, PHPT1, SNHG5, SLC75A1, VPS37C, CALM1, RRAGA, RPS27, NCAM2, PMS2P4, SCARB2, PROM2, MAP6D1, SRSF1,
RPS18, ROCK2, TMBIM4, IFI27L2, RHBDF1, SEC16A, YIPF1, LOC729603, BSCL2, ARHGAP1, CKMT1A, CSRP1, SSU72, SELENBP1, IFT38, RPL31, MYL12B, KAZALD1, ZMIZ1, GSTK1, EHD1, CLDN1, IL18, SERF2, CYB5A,
JUND, MIMS2, ADIRF, PIP, FARSB, ZNF674, S100A16, RPS13, TRIL, PRCP, PON3, TXNDC17, S100A4, FBP1, COPZ1, PAFAH1B3, RPS6, COA3, ATP5MC2, RPLP1, MAT2A, ST6GALNAC2, RHBDD2, ESR1, RAMP2-AS1,
ZNF430, TFF3, RN7SL1, ZBTB42, TAX1BP3, GAPDH, LITAF, EIF3L, EIF4A2, RPL13AP6, TOMM34, SUMO3, AGR2, ERGIC3, FLNB, ABCA3, NME3, RASSF7, GUK1, TMEM106C, IRX3, C19orf33, RPL12, RPL26, SUMF2,
GLUD1, CORO1B, PCMT1, F2R, RPL18A, AKT1, NBDY, PCLAF, FLOT2, SPDEF, RPSA, PDE4C, FAM177A1, SLC35B2, H2BC12, MYL6, SRSF2, TGFB3, TRMT112, PARL, JMJD8, H2AJ, DRAP1, PDCD7, EEF2,
TMEM238, CNN3, AKR1D1, BTG1, RPL35A, ORC6, LASP1, PSAP, CIRBP, TOMM7

Gene list: Promegestone 36709 human GSE67561 sample 3694
Study: GSE67561
